Organism: Homo sapiens
Source: CM4AI KOLF21J CRISPRi Gene Perturbation Atlas, Harmonizome

Up-regulated genes (253):
PCDHB11, FAM133A, MIOX, DNAI2, ADGRG3, BTN3A2, HPCAL4, ERFE, FNDC7, KISS1, ACVR1C, PIWIL2, DSG3, ENTPD6, SCUBE1, PEX6, BGN, ADRB3, L1CAM, IL31RA, LARP7, CDX4, MGAM, RAPSN, IQCN,
RAG1, NCAPH2, HBQ1, PRG2, OR2A42, LPO, DNAAF19, NPTX2, GLB1L3, SH2D7, GNG8, TMSB15B, ANKRD53, TASL, AHSG, TFPI, UNC5A, DEUP1, NOTCH4, KCNAB3, TLR5, CD160, ABO, NUTM2G, ZNF524,
NTRK1, CYP2C18, GIT1, RASGEF1C, CSTF3, FEZ2, SPHKAP, SPAM1, IDE, C22orf23, THOC3, UGT1A8, ZNF628, DLL4, ANP32D, GBA3, TMEM139, ADGRD1, ZFP92, FAM209A, CEP162, PYY, ZNF287, ANO3, INHBC,
LRRC59, BTLA, LRRC3, NTN5, RTN1, DPEP1, DPPA3, KLC3, CAMKV, TTC29, RASL11A, POU6F1, BTNL9, CCDC184, SSTR3, GRAMD2A, RIOK1, DNAH1, NGF, NPIPA3, KEL, LST1, GGNBP2, RC3H1, EDN3,
ZNF541, OPRM1, SPATA20, BUB1, TAS2R30, SLC2A4, IL5RA, MYLK2, FMNL1, ACOT12, USH2A, LGALS7B, ZNF446, RHCE, CYSRT1, TCEAL5, ARPC1A, TNIP3, NR1I2, FCER1G, FLI1, GPHA2, CIMAP2, RAMP3, GABRP,
RAB40AL, SMC6, SPINK9, DUSP19, ATAD3C, PCDHGB3, SOX21, ELF4, DDX60, GABRR3, IL2RB, DKKL1, SCAF4, SELP, TRHR, ARHGAP36, POU4F1, FAM110D, ZNF792, IDNK, DCAF12L2, KCNJ15, TEDC1, PRR15, PMP22,
PJA2, IL1RAPL1, CAPN9, MPPED1, KCNJ12, SDC3, PRAP1, MUC16, C7orf78, LTBP2, GBX2, BPIFB1, B3GNT8, P2RX6, TKTL2, DNAJC22, CEND1, STKLD1, SULT1C3, CFAP99, FGF4, PRM1, CYB561, TMEM45B, ZNF70,
LBP, CCDC82, CDNF, CFAP90, SCD5, LEMD3, GPRASP3, ASGR2, CD27, LTC4S, PRDM13, SYPL2, AGT, CDH10, MYO1A, MAGEH1, PTGFR, CSGALNACT1, ZNF843, PLIN5, HES2, GDF5, WNK4, HPX, FANCD2OS,
SLC26A4, ENPP5, PACSIN3, IBA57, CNTF, ZFP3, CDH26, ASCL2, RAMP1, ZNF726, BNC1, ADAM33, STAC2, ACHE, RBPMS, HID1, SULT6B1, FBXO4, PRRX1, ME3, PXK, LINGO3, IL21R, GRM2, MRPL53,
NBPF9, BLTP1, ZC3H11C, MYO3B, FAM240C, SMIM17, INSC, BCDIN3D, SCPPPQ1, APOBEC3H, MAGEA4, SLC39A5, MYCT1, ADGRE5, AKAP6, MED19, HCRT, SHOX2, ECM1, S100A14, ELMOD1, SLC16A6, VWC2, MMRN2, ZAN,
ATP2B3, SLC7A14, GPC1

Silenced gene: EXOC1
